CPC011 PC3 24H-pterostilbene-10.0
Homo sapiens, Enrichr library LINCS L1000 Chem Pert

Set type: genes differentially expressed after treatment with a drug or compound
Resource: https://clue.io/

Up-regulated or higher (30):
SLC29A1, PTK2B, ADH5, TATDN2, SSTR3, REEP4, NPEPL1, HMOX1, AKR1C3, BDH2, PLXNA1, RPA1, APOE, FAM120A, TFPI, DPY19L2P2, APC2, BCKDHB, ASRGL1, FAM149B1, NOTCH1, SLC27A3, AMZ2, CCHCR1, CDH3,
DNAI2, RREB1, BNC2, GDI2, DCTD

Down-regulated or lower (18):
- ABCC5 (ATP binding cassette subfamily C member 5)
- APRT (adenine phosphoribosyltransferase)
- AQP7 (aquaporin 7)
- ARID3B (AT-rich interaction domain 3B)
- CACNB1 (calcium voltage-gated channel auxiliary subunit beta 1)
- CDC42EP4 (CDC42 effector protein 4)
- CHP2 (calcineurin like EF-hand protein 2)
- COL4A3 (collagen type IV alpha 3 chain)
- CREB1 (cAMP responsive element binding protein 1)
- GNAS (GNAS complex locus)
- GOLGA2 (golgin A2)
- NPRL2 (NPR2 like, GATOR1 complex subunit)
- PLPP1 (phospholipid phosphatase 1)
- SNHG20 (small nucleolar RNA host gene 20)
- ZSCAN12 (zinc finger and SCAN domain containing 12)
- ZSCAN16 (zinc finger and SCAN domain containing 16)
- ZYX (zyxin)
- ZZEF1 (zinc finger ZZ-type and EF-hand domain containing 1)
